Set: rifampicin-2847
Species: Homo sapiens
Database: Harmonizome dataset CMAP Signatures of Differentially Expressed Genes for Small Molecules
Set type: small molecule perturbation
Association: gene-small molecule associations by differential expression of gene following small molecule perturbation
Measurement: gene expression by microarray

Increased expression (96):
- ABCB9 (ATP binding cassette subfamily B member 9)
- ABHD18 (abhydrolase domain containing 18)
- ACTG2 (actin gamma 2, smooth muscle)
- ACVR1B (activin A receptor type 1B)
- AFG2B (AAA ATPase AFG2B)
- AKAP11 (A-kinase anchoring protein 11)
- ARVCF (ARVCF delta catenin family member)
- ATM (ATM serine/threonine kinase)
- ATP6V1C1 (ATPase H+ transporting V1 subunit C1)
- ATPAF2 (ATP synthase mitochondrial F1 complex assembly factor 2)
- CA5B (carbonic anhydrase 5B)
- CASP2 (caspase 2)
- CCNK (cyclin K)
- CDKAL1 (CDKAL1 threonylcarbamoyladenosine tRNA methylthiotransferase)
- CFLAR (CASP8 and FADD like apoptosis regulator)
- CRKL (CRK like proto-oncogene, adaptor protein)
- DCBLD2 (discoidin, CUB and LCCL domain containing 2)
- DGKE (diacylglycerol kinase epsilon)
- ECE1 (endothelin converting enzyme 1)
- EPHB2 (EPH receptor B2)
- FADS2 (fatty acid desaturase 2)
- FRMD1 (FERM domain containing 1)
- FUT2 (fucosyltransferase 2 (H blood group))
- FUT6 (fucosyltransferase 6)
- GABBR2 (gamma-aminobutyric acid type B receptor subunit 2)
- GINS4 (GINS complex subunit 4)
- GLS (glutaminase)
- GNL3L (G protein nucleolar 3 like)
- GPR137 (G protein-coupled receptor 137)
- GRK2 (G protein-coupled receptor kinase 2)
- GUSBP3 (GUSB pseudogene 3)
- H4C5 (H4 clustered histone 5)
- HIC2 (HIC ZBTB transcriptional repressor 2)
- HIRA (histone cell cycle regulator)
- HLF (HLF transcription factor, PAR bZIP family member)
- HMGCS1 (3-hydroxy-3-methylglutaryl-CoA synthase 1)
- HNRNPUL2 (heterogeneous nuclear ribonucleoprotein U like 2)
- IL11 (interleukin 11)
- IL6ST (interleukin 6 cytokine family signal transducer)
- IRS2 (insulin receptor substrate 2)
- ITGA8 (integrin subunit alpha 8)
- JAG1 (jagged canonical Notch ligand 1)
- KHK (ketohexokinase)
- KYAT1 (kynurenine aminotransferase 1)
- LHX2 (LIM homeobox 2)
- LOXL2 (lysyl oxidase like 2)
- LRRC1 (leucine rich repeat containing 1)
- LYL1 (LYL1 basic helix-loop-helix family member)
- MAGI1 (membrane associated guanylate kinase, WW and PDZ domain containing 1)
- MAK (male germ cell associated kinase)
- MED18 (mediator complex subunit 18)
- MITF (melanocyte inducing transcription factor)
- MYO1B (myosin IB)
- NCOA2 (nuclear receptor coactivator 2)
- NEAT1 (nuclear paraspeckle assembly transcript 1)
- NKX3-2 (NK3 homeobox 2)
- NNAT (neuronatin)
- NREP (neuronal regeneration related protein)
- PCSK6 (proprotein convertase subtilisin/kexin type 6)
- PIP5K1A (phosphatidylinositol-4-phosphate 5-kinase type 1 alpha)
- PRICKLE3 (prickle planar cell polarity protein 3)
- PTHLH (parathyroid hormone like hormone)
- RALGPS2 (Ral GEF with PH domain and SH3 binding motif 2)
- RBPMS (RNA binding protein, mRNA processing factor)
- RGS2 (regulator of G protein signaling 2)
- RHBDD3 (rhomboid domain containing 3)
- RNFT1 (ring finger protein, transmembrane 1)
- RREB1 (ras responsive element binding protein 1)
- SAYSD1 (SAYSVFN motif domain containing 1)
- SCAI (suppressor of cancer cell invasion)
- SCHIP1 (schwannomin interacting protein 1)
- SEMA4D (semaphorin 4D)
- SLC24A1 (solute carrier family 24 member 1)
- SLC7A11 (solute carrier family 7 member 11)
- SLC9A1 (solute carrier family 9 member A1)
- SOS2 (SOS Ras/Rho guanine nucleotide exchange factor 2)
- SRRT (serrate, RNA effector molecule)
- SUZ12P1 (SUZ12 pseudogene 1)
- TEP1 (telomerase associated protein 1)
- TEX14 (testis expressed 14, intercellular bridge forming factor)
- TMT1A (thiol methyltransferase 1A)
- TRIM16 (tripartite motif containing 16)
- TUBA3C (tubulin alpha 3c)
- UBE3A (ubiquitin protein ligase E3A)
- VAMP1 (vesicle associated membrane protein 1)
- WDR55 (WD repeat domain 55)
- WDR76 (WD repeat domain 76)
- WDTC1 (WD and tetratricopeptide repeats 1)
- WSB1 (WD repeat and SOCS box containing 1)
- ZFP36L1 (ZFP36 like 1 zinc finger CCCH-type)
- ZFYVE9 (zinc finger FYVE-type containing 9)
- ZNF606 (zinc finger protein 606)
- ZNF652 (zinc finger protein 652)
- ZNF721 (zinc finger protein 721)
- ZNF821 (zinc finger protein 821)
- ZSCAN12 (zinc finger and SCAN domain containing 12)

Decreased expression (99):
ACAD10 ACSL4 AP1G2 APOD ARC ARHGEF17 BAG4 CA5BP1 CALCOCO1 CAPG CCDC88C CENPT CHKB CHML CUZD1 DEAF1 DGCR11 DMTN DNMT3A DUSP2 FAM131A FAM169A GASK1B GATA4 GBF1
GBP2 GEMIN8 GIT1 GNAZ H4C4 HLA-J HSPA1L INF2 INPP5J IRAK4 KLK5 LAMB3 LHX6 LNPEP LRP5 LRRC61 LYPD1 LZTS3 MACROH2A2 MAMLD1 MAN2C1 MAP4K2 MAST3 MFSD11 MUM1
MYL5 NEK11 NRGN ORAI3 PCDHB3 PIK3C2B PIM2 PITX2 PKD2 PLCXD1 PLEKHM2 POLL RASAL1 RNF2 RPGR SASH1 SCN1B SGTA SLC25A22 SLC35F5 SLC44A1 SLC8B1 SLC9A8 SND1-IT1 SPINK4
SPON2 SPSB1 SREBF1 STARD3 STARD5 SUPT5H SUV39H1 TARP TBX19 TENT5C THRAP3 TMC7 TMEM242 TOM1 TOP6BL TRPV1 TTLL1 USP5 ZDHHC14 ZNF124 ZNF219 ZNF623 ZNF639 ZSCAN2
